# Norepinephrine (hydrochloride)_C32

Organism: Homo sapiens
Source: Harmonizome dataset Tahoe Therapeutics Tahoe 100M Perturbation Atlas
Set type: drug perturbation
Association: gene-drug perturbation associations by differential expression of gene following drug perturbation
Measurement: gene expression by RNA-seq

Norepinephrine (hydrochloride) perturbation in C32 cell line (Tahoe Therapeutics)

Increased expression (100):
FMN1, HIVEP3, ITPR2, GPC6, EXOC4, GBE1, HNRNPA2B1, NAV1, ACTN1, TLE4, SMYD3, PPFIBP1, DST, PDLIM5, VCL, ZSWIM6, TMEM178B, CEMIP2, MACROD2, UTRN, ACSL3, ABTB2, MT2A, APP, LDHA,
HSP90AA1, CPED1, SPTBN1, DOCK4, MBNL1, PDE4D, WWTR1, EPS8, PRELID2, FRMD5, CTNND1, PABPC1, RERE, LEF1, UBASH3B, IFRD1, GLS2, ATXN1, CHST11, PHC2, PAX3, SERPINE2, CLIC4, KHDRBS3, INTS6,
NAV2, ARL15, SETBP1, CXCL8, ST6GALNAC3, OSBPL10, LRMDA, MACF1, MITF, NRXN3, ASPH, PTPRG, GAS7, USP53, MCTP1, TMTC2, TSC22D1, ZYX, NPM1, SLC9A1, LPP, SIPA1L1, ATP2B4, SHISA5, MED13L,
SHC4, BICD1, EFCAB13, PACSIN2, MPP2, INPP5F, UBE2H, BRIP1, MYH9, DPYD, FAT1, EGLN3, PCDH7, LIFR, ACTG1, EFNA5, SAMD4A, FRMD4A, SYNE2, RNASE12, NHSL1, RNF213, EPB41L2, MKLN1, IPO9

Decreased expression (100):
HSP90B1, VGF, HSPA5, MAGI2, NDRG1, AKAP12, FN1, ERO1A, IGFBP3, PTTG1IP, IGFBP5, GAPDH, PDIA3, SCFD2, PRKRIP1, TNFRSF19, NLGN1, P4HB, ENO1, HILPDA, ESYT2, TAC4, CD109, TBC1D22A, RUNX1,
CHSY1, GOLGA4, NBAS, GDF15, CENPF, CANX, KMT2C, SLC5A3, MDM2, WDR45B, BACE2, PTK2, HLA-B, SNTB1, PTMA, SCD, KIRREL1, DCT, MARK3, RRBP1, CALR, TANC2, CTTNBP2, CNOT2, MEF2A,
TMEM123, EGLN1, POM121, PDIA4, ZMYND8, TMSB10, RBPJ, OXR1, SLC25A36, FAM162A, PDK3, HSPG2, COL19A1, FYN, RNF24, ARPC2, PLIN2, DDX17, PAFAH1B1, MTHFD1L, PTPRD, POM121C, PYGB, ZNF827, NAV3,
CD74, GULP1, GARS1, MTDH, PLCB1, ITGB3, P4HA1, C10orf90, ZC3H7A, BHLHE40, CDK19, RNMT, PJA2, MRPS6, WSB1, AK2, FMNL2, NT5C3A, GHR, ZNF292, TAX1BP1, CSNK1E, PARVB, ITPR1, CPEB2
